Gene set: AP3M2
Organism: Homo sapiens
Source: Harmonizome dataset CM4AI KOLF21J CRISPRi Gene Perturbation Atlas
Set type: gene perturbation
Association: gene-gene perturbation associations by differential expression of gene A following perturbation of gene B
Measurement: gene expression by RNA-seq
adaptor-related protein complex 3, mu 2 subunit. This gene encodes a subunit of the heterotetrameric adaptor-related protein comlex 3 (AP-3), which belongs to the adaptor complexes medium subunits family. The AP-3 complex plays a role in protein trafficking to lysosomes and specialized organelles. Multiple alternatively spliced variants, encoding the same protein, have been identified. [provided by RefSeq, Aug 2008] (NCBI Entrez Gene Database, 10947)

Increased expression (203):
GDPD3, NIBAN3, SLC22A14, ZKSCAN4, ADTRP, MC1R, GPR12, ECE2, ZAN, NPAP1, KLB, SPMAP1, NPIPB9, HAL, PCDHA3, MUCL3, GPR149, CYP7B1, TGM3, RASSF9, ETV2, MBLAC1, CARD18, OR5H2, TRPS1,
TNFRSF13B, VCX2, RS1, ELAVL4, KLHL34, FAM153A, TBX22, ARHGDIB, SPDEF, GNLY, NLRP10, TMEM100, DSG3, PAX6, ARHGAP39, PBOV1, TNIP3, NRROS, F7, OR2AG1, PERM1, CD209, BTC, FABP1, CD160,
PDIA2, PRSS41, PON1, MYBPC1, CLEC19A, C3orf22, CCR6, DGLUCY, STING1, MT3, OTOS, MCHR2, FKBP6, AANAT, DUSP9, SMIM26, MYOCOS, DNAAF8, SPEGNB, SMIM42, RPS21-DT, H4C14, TUBB8B, CFAP276, ARMH2,
RTL5, FIMP1, MYZAP, DGUOK, SCN10A, THPO, IL1R1, NXPE1, CLDN9, DMP1, RHOXF2, AWAT1, CLDN22, GTSF1, IQCF3, KHDC1L, REP15, HNF1B, GPR85, PABPC1L2B, SAMD11, OPN3, PCDHA2, CD8A, EBF3,
AMIGO1, POF1B, KCNS2, KRT222, DCLK3, CAMK2B, GOLGA6D, SPO11, SLC25A52, STAB1, TRPM2, APOL6, CHRM1, PLGLB2, TECRL, PRR15L, TBC1D28, ECM1, OR9Q1, F2RL2, C11orf16, POTEJ, NT5C1B, TSPAN16, SLC35F5,
CASQ2, LMX1B, TEX29, VMO1, GOLGA8H, TAGLN, CDH17, ITGB3, TRIM55, FIBIN, NEDD8, ANKRD20A1, KLK6, KLK2, RELN, TEAD2, LRP4, BCL2A1, ZNF804A, COPZ2, GNG13, TAS2R42, FBRS, GPR17, CDCP2,
GRM2, WFDC13, GPR173, PRDM16, LDHC, NRGN, GALP, GPR78, FABP12, GPAT2, DDX53, GABRG1, ARRDC1, NMUR2, PCDHGA11, ICAM2, ACTL7A, TGM6, PPP1R35, CPB2, PGM5, LIN52, ITIH6, PKNOX1, EDC3,
KLK1, ZNF317, NBPF10, CRYBB1, ZFP28, PHYKPL, MMP12, ALDH8A1, DNAJC15, COX7A2, MYOCD, ATP5PO, FAM120AOS, NSMAF, BCL7A, ITPKB, GFUS, PARP11, MCM10, HNRNPA3, CEACAM19, RAD23A, RNPC3, PUM3, AFG3L2,
ATXN7L3B, AHCYL2, ALK

Decreased expression (77):
- MCMDC2 (minichromosome maintenance domain containing 2)
- PLCE1 (phospholipase C epsilon 1)
- C5orf47 (chromosome 5 open reading frame 47)
- C5orf58 (chromosome 5 open reading frame 58)
- ALOX12 (arachidonate 12-lipoxygenase, 12S type)
- GTF2IRD2 (GTF2I repeat domain containing 2)
- MINDY1 (MINDY lysine 48 deubiquitinase 1)
- KRIT1 (KRIT1 ankyrin repeat containing)
- SOX10 (SRY-box transcription factor 10)
- PIK3C2B (phosphatidylinositol-4-phosphate 3-kinase catalytic subunit type 2 beta)
- HELZ2 (helicase with zinc finger 2)
- CXCL1 (C-X-C motif chemokine ligand 1)
- PRSS27 (serine protease 27)
- OSCP1 (organic solute carrier partner 1)
- NKAIN2 (sodium/potassium transporting ATPase interacting 2)
- SELENON (selenoprotein N)
- ULBP3 (UL16 binding protein 3)
- CFAP144 (cilia and flagella associated protein 144)
- DUSP13B (dual specificity phosphatase 13B)
- CFAP141 (cilia and flagella associated protein 141)
- MYO5A (myosin VA)
- LRRC3 (leucine rich repeat containing 3)
- ASB14 (ankyrin repeat and SOCS box containing 14)
- SLC25A45 (solute carrier family 25 member 45)
- LDB3 (LIM domain binding 3)
- DNAAF1 (dynein axonemal assembly factor 1)
- UGT1A8 (UDP glucuronosyltransferase family 1 member A8)
- COMMD3 (COMM domain containing 3)
- ADGRE3 (adhesion G protein-coupled receptor E3)
- ATP11C (ATPase phospholipid transporting 11C (ATP11C blood group))
- KLHL31 (kelch like family member 31)
- VCX3A (variable charge X-linked 3A)
- GLIS2 (GLIS family zinc finger 2)
- KLLN (killin, p53 regulated DNA replication inhibitor)
- CFAP53 (cilia and flagella associated protein 53)
- ADAM11 (ADAM metallopeptidase domain 11)
- UBXN10 (UBX domain protein 10)
- TMEM209 (transmembrane protein 209)
- PLET1 (placenta expressed transcript 1)
- FRAT1 (FRAT regulator of Wnt signaling pathway 1)
- CD248 (CD248 molecule)
- AMN (amnion associated transmembrane protein)
- ADGRD1 (adhesion G protein-coupled receptor D1)
- AP3M2 (adaptor related protein complex 3 subunit mu 2)
- POPDC2 (popeye domain cAMP effector 2)
- OR56A1 (olfactory receptor family 56 subfamily A member 1)
- ASAH2 (N-acylsphingosine amidohydrolase 2)
- WNK4 (WNK lysine deficient protein kinase 4)
- MAMDC4 (MAM domain containing 4)
- FBXL6 (F-box and leucine rich repeat protein 6)
- H4C13 (H4 clustered histone 13)
- SPRY1 (sprouty RTK signaling antagonist 1)
- PRIM2 (DNA primase subunit 2)
- CAPN5 (calpain 5)
- ALG6 (ALG6 alpha-1,3-glucosyltransferase)
- VWA5A (von Willebrand factor A domain containing 5A)
- C6orf141 (chromosome 6 open reading frame 141)
- LIPG (lipase G, endothelial type)
- WNT9A (Wnt family member 9A)
- SIX1 (SIX homeobox 1)
- CCDC149 (coiled-coil domain containing 149)
- BICRA (BRD4 interacting chromatin remodeling complex associated protein)
- PIERCE2 (piercer of microtubule wall 2)
- SEMA4A (semaphorin 4A)
- SNAPC4 (small nuclear RNA activating complex polypeptide 4)
- CROT (carnitine O-octanoyltransferase)
- CCT3 (chaperonin containing TCP1 subunit 3)
- MSANTD7 (Myb/SANT DNA binding domain containing 7)
- CCAR2 (cell cycle and apoptosis regulator 2)
- WASF1 (WASP family member 1)
- HES1 (hes family bHLH transcription factor 1)
- SSX2IP (SSX family member 2 interacting protein)
- USP2 (ubiquitin specific peptidase 2)
- ZNF547 (zinc finger protein 547)
- LPAR4 (lysophosphatidic acid receptor 4)
- ELOC (elongin C)
- GAS2L1 (growth arrest specific 2 like 1)
